# Np oncogenic potential target genes, PMC6296757 (Table1)

Organism: Homo sapiens
Source: Enrichr library Table Mining of CRISPR Studies
Set type: hits from tables of published CRISPR screens

Genes (15):
- CXCL8 (C-X-C motif chemokine ligand 8)
- S100A2 (S100 calcium binding protein A2)
- NRG1 (neuregulin 1)
- CXCL1 (C-X-C motif chemokine ligand 1)
- HRAS (HRas proto-oncogene, GTPase)
- PTHLH (parathyroid hormone like hormone)
- HAS3 (hyaluronan synthase 3)
- ARL4D (ARF like GTPase 4D)
- ADORA2B (adenosine A2b receptor)
- AK4 (adenylate kinase 4)
- STC1 (stanniocalcin 1)
- IL6R (interleukin 6 receptor)
- CCL20 (C-C motif chemokine ligand 20)
- LPXN (leupaxin)
- AREG (amphiregulin)

Study: PMC6296757
